Organism: Homo sapiens
Source: Harmonizome dataset LINCS L1000 CMAP Chemical Perturbation Consensus Signatures
Set type: small molecule perturbation
Association: gene-small molecule associations by differential expression of gene following small molecule perturbation
Measurement: gene expression by L1000 assay

Increased expression (202):
LANCL2, EXO1, SKA1, POLR2D, CAB39, SLC25A3, SOX10, DONSON, CTDSP2, MAGEA11, ATXN7L3B, ROPN1B, DCLRE1B, CGGBP1, KIF23, KIF18A, CEBPA, UNC119B, ORC1, MLNR, ABCG5, SPC25, C6orf62, CD4, SNX11,
SEC14L1P1, MMP16, PLK4, BLM, DPF1, ULBP2, ATP1B3, HSD17B4, ODC1, NKX3-2, NXF2, FBXO5, PAPOLA, CDC6, TMSB15A, GJC1, RAD51, CENPA, ASB7, MAD2L1BP, HMGN1, CDC25C, DHX29, MIEF1, NAXD,
PAX3, NLGN3, DLL3, BTAF1, SEC13, TAB2, SIX6, MOCS2, POLR2F, CHRNA5, CENPN, TRIM15, GFRA2, TGDS, CEP97, ARHGAP19, ADI1, ZC3H14, KNTC1, ATAT1, KCNK2, ATP6V1A, UTP6, ST13, MRPL35,
TRIM27, POLR3F, BMP8A, NAP1L2, NCK2, DBF4, SGCB, USP1, CHCHD2, ATAD2, CEBPG, DOCK3, AGGF1, RWDD2A, ACOT7, CTAGE11P, PCDHB3, DAP3, NEIL3, GPR19, SNHG14, GRAMD1B, ATP8B3, RANBP6, KPTN,
NAGK, NDC1, LEMD3, NAALAD2, BCAS2, RNF7, HJURP, SRP14, USP15, MAP3K10, TMEM59, SHCBP1, CREG1, SLC25A20, DEFB126, MPC1, ZFP69B, SS18L1, TSG101, GGCX, BRCA2, STAG3, AKAP9, H2BC17, PRPSAP2,
MARK3, RPGR, RAP2C, VPS39, MFAP3, SERF2, CLK2, BRINP3, PAX9, HERC2P3, TRNAU1AP, TENM1, PITPNB, MTARC1, DCP2, ARL6IP1, LUC7L, NXPH4, N4BP2L2, CCT8, PRELID3B, NCAPH, VAPB, SEC24A, TMEM168,
GNAI2, FZD3, ZNF207, NCOA4, CREB1, RDH16, MAGEA10, SMC4, MRPL36, APOE, FOXB1, FAM131B, RBM25, FNTB, TBC1D15, TPR, PSMG1, GRM2, RAD54L2, HOXB13, HAUS6, NEK7, CDKN2C, RPS9, ETF1,
MCM3AP, SEC14L4, MIS12, INSM1, HACD2, BBS10, SMCO4, SLC30A5, KIDINS220, IL1R2, PLP1, CCNE2, E2F8, CENPQ, ZBTB14, GTF3C4, PPWD1, UAP1, DEK, EDDM3B, UNC13B, DNAJA1, CMC2, ING2, TAX1BP1,
RAD51AP1, MIOS

Decreased expression (230):
LAMA3, PTGER2, VAV3, P2RX1, ITGA8, SPAG4, WFDC1, TBX6, ANO10, RHOBTB1, C3, IL20RA, MMP7, TEC, WFDC2, SPINT1, TINAGL1, BIN1, MAPK13, SPDEF, CEACAM5, RNLS, PDE4A, P2RX4, INPP5D,
NME5, NNMT, TRH, SLC34A2, PSG7, ADGRA2, MYL5, DHRS12, RFXANK, ELF3, CPQ, SCD5, BANK1, HCFC1R1, PGLYRP4, CD47, RCAN2, PSG9, SLC12A8, KCNJ15, SLC28A1, STXBP2, S100A6, LRRK1, KCNJ12,
RPH3A, CHST2, CRIM1, GNL3L, TCTN1, PGGHG, TASL, FBN2, METTL8, SLC39A8, PDZK1IP1, CD38, OR10H3, SCNN1A, TBXA2R, RBM15B, SPN, SMPX, MSRB2, KRT18, NRIP2, HLA-A, SFTPB, PSG4, SPRY1,
FCER1A, HIGD1B, DYNC2LI1, ENTPD3, SMAGP, DPH2, OLFML1, RBPMS, TRAPPC6A, TRAF3IP2, TNFRSF14, LXN, CD244, CFAP74, TACSTD2, SLCO2A1, FOXF1, GUCY1A2, ITGA4, RCBTB1, BPIFA1, PPL, UBOX5, PNPO, GVINP1,
IQSEC3, GATB, ACSL5, PAX2, HTR1E, NABP1, DES, KRT7, MBOAT2, P2RY6, DOCK5, CYBB, ZEB2, BICC1, ANXA2, OGFOD3, NFAT5, SERPINB1, VIM, TMSB4Y, GALNT14, CTBP1, FLNC, INO80D, PAOX,
ANKRD40, SFTPA2, TM7SF3, CD96, PGAP4, FHIT, TMCC1, PEX14, CDH6, PTGIS, ORAI3, VWA8, PPP3CC, PLAAT4, TSC22D1, QTGAL, PDE6B, CAVIN3, INPP4B, SETBP1, OPHN1, HOXB5, BABAM1, TAS2R4, ETV6,
ADAMTS8, TSEN2, PAX8, WNT2, SOCS3, JCAD, MMP12, SLC2A6, MCTP2, CUEDC2, AKR1C3, RARRES2, MAP3K8, TMEM212, SERPINA1, FRY, ADORA2B, NOP14, MFHAS1, ADAMTSL3, TNIP2, WSCD2, HSD17B14, CIAPIN1, EGFL6,
DMAC2, WSB1, SHB, PTGDR, ABL2, MAN1A1, HERC3, TRIO, ZDHHC24, SLC44A4, SLC24A1, CAPN2, DEFA6, SLC2A9, EMID1, MEAK7, PRF1, KIR3DL3, VWA1, HPSE2, BLK, HOXB1, ADAMTS1, ERAP2, UCP2,
NAA80, PSG1, ADRA2C, LY75, MPZL2, GOLGA1, FBXW10B, SYNGR1, EPCAM, VPS11, PSTPIP2, LRRC32, ZNF702P, CCN3, PLCB4, BHLHE41, ZNF835, SFTPC, TNFSF14, HS1BP3, PSG2, RAB27A, ERO1A, IL15RA, CDC14B,
SAP18, SLFN12, STAC, MEFV, ZNF506

Gene list: BRD-K09560946
